Set: BRD-K74761218_-666_MCF7_6.0_h_10.0_um
Species: Homo sapiens
Database: Harmonizome dataset LINCS L1000 CMAP Signatures of Differentially Expressed Genes for Small Molecules
Set type: small molecule perturbation
Association: gene-small molecule associations by differential expression of gene following small molecule perturbation
Measurement: gene expression by L1000 assay

Increased expression (58):
SELENOP, ANXA6, FAM107A, SCG5, CGA, SERPINI1, FOXO4, SRGN, PRSS3, S100P, SLC2A1, AKR1B1, UCP2, ITM2A, CDKN1C, ALOX5, RHOB, TMEM45A, PLA2G15, MVP, TXNIP, AAMDC, SERPINB9, ATP6V1D, SIK1,
DUSP5, HMOX1, SEPTIN6, CTSA, PLAT, BST2, SCPEP1, IFITM1, KLHL21, OPN3, DDIT4, TKTL1, LDHB, 1060P11.3, PBXIP1, CYFIP2, NID2, ALDOC, CEBPA, ZNF185, NCAM1, PEG10, NDRG1, PCK1, SPARC,
TUFT1, LPCAT1, ITM2C, FCGBP, KRT20, GSTA4, MSN, SLC1A1

Decreased expression (38):
ALDH3A1, ATF5, C2CD5, CA12, CANT1, CBX3, CD58, CYP1B1, DKK1, DRAM1, ECT2, GABPB1, GATA3, GTF3A, IFRD2, IGF1R, KEAP1, MAPK6, MDK, MLPH, MRPL57, MRPS2, NOL11, NRIP1, PMM2,
PRR7, SLC7A1, SLC7A11, SPDEF, SPR, TACSTD2, THBS1, TIMP1, TLK2, UQCRFS1, WWP1, XBP1, ZMYM2
